Organism: Homo sapiens
Source: CM4AI KOLF21J CRISPRi Gene Perturbation Atlas, Harmonizome

Up-regulated genes (318):
ADGRE3, CFAP73, ARMC12, TMEM132D, MTMR11, ZBTB7A, SPEF1, TLE2, RBP4, EMP3, DES, SAMD10, NXPE4, RIN3, NKPD1, CCDC177, DHX34, SKI, PCDHA3, PXDC1, MS4A4E, S1PR1, TFPI, MDGA1, TPH2,
WDR35, PAPPA2, UNC5A, HYPK, GSN, CSF1, STAU2, TMEM31, GSTM2, ZNF586, SSH3, ZAR1L, F2RL2, SAXO5, KAT5, CDH1, EOLA1, ABCA13, H3C13, SPATS2, ERCC6L2, CACNA1S, CIMIP2C, FSCN3, PNPLA1,
SLC27A6, OASL, BAHCC1, SPATA32, KCNF1, IL2RG, ACKR3, DAPL1, ADGRL4, RAD54L2, DRD2, COL9A2, WFDC8, VSTM1, ZAN, DYNLT2, ELMOD1, RBFOX2, PVRIG, TAFA2, BCL6B, CAMK2A, ADAM33, SLC39A1, C22orf23,
AJM1, CCDC194, OR2T8, PCDHGA12, TNS4, HES3, CXCL2, NPSR1, C1orf141, RNF222, CYGB, WNT5A, APOLD1, KLHL10, CRIP1, SNTN, SYT15B, CARD18, FBXL22, SNRPB, COL28A1, SHLD3, RASGEF1C, MYL11, L2HGDH,
MRTFB, ACOT1, GSTT2, VPREB3, ITGB4, FRMPD1, SGMS2, DGKQ, TMX3, RXFP1, GLUD2, NOXO1, ZNF404, ST8SIA4, CHRM5, POU2F3, SP7, EBLN1, OR6A2, CYP26B1, SLC51A, TMEM61, JSRP1, CAPSL, CLHC1,
KRTAP5-11, PCDHGA1, IL1A, TENT5C, CCNP, MAN2C1, FGF20, MASP2, CCL28, DNAH10, NAGLU, HSPB8, SMC3, EBLN2, C11orf16, USP50, TUBA4B, VWF, SMPD1, PHOX2A, RUNDC3B, PNMA5, BRDT, LCMT2, MNX1,
CCDC78, CSRP3, STAC2, GOLGA8N, TCL1B, ITGB1BP2, COPA, GPRASP1, CCDC121, IDI2, OR10A6, AK8, CSDC2, OR9Q1, MATN1, FXYD2, IFT56, CYP2C9, PLD2, MSX1, SOFU1, C1orf202, ACSBG2, CATSPER4, PAGE4,
DUSP15, CTRL, PSD4, ADCYAP1, FLT3LG, DPF3, NAGS, RTN4RL1, SPINK1, MOXD1, CYB561D1, OLIG1, SLC2A2, ATP2B2, CLEC7A, SPATA3, CDHR2, STK31, NFAM1, STRN3, NPIPA5, UCP3, ATP8B4, PCBP3, ZNF436,
MYT1L, MMP20, TEP1, CPEB4, RAMP1, ZNF527, RUFY4, SHISA7, TPRX1, MAB21L1, EFHB, SATB2, NHLH2, ADAM2, SYBU, DKK2, SLC46A1, LONRF2, TWIST1, ADPRH, NGEF, DUSP10, MAFA, NR5A1, KCNIP2,
EPO, BEAN1, WWP2, ERICH6B, RASA4, SH2D4B, DDOST, ANKRD61, NCKAP5, PLIN4, TEKT2, CFAP300, TMC3, MRPL20, ASB15, SLC61A1, EHBP1L1, SHOX, CD8B, ZNF467, H2AC17, DNAJC28, CRYBB3, GATA4, DACT2,
SOAT1, PRPH2, KCTD21, MMP21, IL31RA, DEPDC1B, SCX, NLRC5, MCMBP, NHLRC4, GDPD3, UTS2B, CFAP58, MAP3K6, DAW1, PTCH2, PHF5A, CCDC73, GDF6, C5AR1, LPAR6, SSC5D, NRXN1, RASGRF2, GPR68,
PTGER2, CHRNB2, GPR22, TM4SF1, F5, MIXL1, DCHS2, SLC22A25, AKAP6, NAIF1, AMPD1, TTBK1, HLA-DRB1, WNT8B, GPR171, ITGAM, PNLIPRP1, FUT6, PCDH9, PRSS36, TFAP2C, FGF18, CLDN14, BICC1, TLR5,
MPZL1, KLF5, HIGD1C, AKAP12, TTLL9, HRC, NFAT5, PRR36, NRG4, ITGA3, SCARB1, CX3CL1, CIMIP4, SQLE, OR2AT4, H3-7, MIX23, PLK5

Silenced gene: NSMCE1
